# Che-1 Aatf-Induced Transcriptionally Active GSE149031 1

Organism: Homo sapiens
Source: Enrichr library RNAseq Automatic GEO Signatures Human
Set type: genes differentially expressed between conditions of a GEO RNA-seq study

Up-regulated or higher (250):
GBP3, AKAP6, DNMT3A, APOL6, SETBP1, SCAPER, GOLGA1, ZBBX, PCLO, MYOM1, MAP3K5, PROSER3, LRRK2, EDIL3, CDKN1A, FNBP1, RALGPS1, DTX3L, NFKBIZ, COL22A1, LRRC37A16P, IFI30, IRF9, PLCL1, RHOB,
NRIP1, LCOR, HDAC6, WWC2, MYO15B, PLAAT4, APOL3, PDE8A, ETV5, CDC42BPB, JAG1, IER5, WWTR1, PLXNA3, ITGA3, GNG4, PARP8, TRANK1, PJA2, PARP14, TPRG1L, MARCHF8, SP140, ANXA6, FCER2,
PRICKLE2, CBLB, JDP2, TXLNB, ZMAT1, IRF1, TNFAIP8, HLA-DMB, TNFRSF10B, LRP11, RAB11FIP1, C4A, PLEKHO2, ATG16L2, RNF207, HIF1AN, DOCK11, MOSPD2, FMNL3, PRUNE2, KIF13A, STAM2, MYOF, PARP9, FN1,
SAMD8, ARHGAP33, CYLD, MAL2, CTSO, BCL2, EMP3, CROT, HLA-DRA, FAM231D, CAPG, ACCS, CTNNA3, ABCA5, GALNT3, IFIT5, PTK2B, OGFRL1, CCDC88B, LILRB4, ELF4, SLC22A9, HIP1, MSRB3, SRGAP2C,
ANKRD18DP, SMPD3, SCN9A, TMOD2, CCN3, SLC4A8, IL15, ITGB7, EPG5, GBP1, TTBK2, CMPK2, WDR17, INPP4A, KLHL6, MVP, CAP2, PHACTR1, H6PD, MOB3C, DDX60, ROCK1P1, CDK6, NCF1, LTBP1,
ALCAM, NPC2, FLNA, CYB561A3, FCRL4, LGALS3BP, LOXL4, LMLN, IFI16, STARD9, IFIT3, BCL2L2, GPR78, CREBRF, HLA-DPB1, CARINH, CIITA, ADSS1, NUCB2, FMN1, TNFRSF14, TRAF5, OTUD4, RSAD2, SNX30,
ANKRD9, BLTP1, YPEL1, SMIM14, AGO2, TLR4, CCDC71L, CCDC191, PMAIP1, HLA-DPA1, SNTB1, ARL6IP5, PAM, NMI, TRIQK, SPTLC3, CLIP1, USP6NL, MCTP2, RAB40B, IDH2, SP100, PTTG1IP, MSH5, AKAP5,
VCL, YPEL5, HLA-F, PTPDC1, TSC22D3, NAV2, CD74, LRP12, CCDC7, STAU1, SERPINB1, CPED1, MYL12A, SLC37A1, TP53INP2, NES, LMO7, IPMK, MAP3K1, EIF4E3, OPTN, R3HDM2, TBCEL, ESYT2, CH17-472G23.2,
SEMA4A, PHC3, ZCCHC14, ATP11B, LRRK1, GVINP1, GALC, MYL9, CPQ, NCOA1, FNIP2, BSDC1, SORT1, TLE4, APBB3, HEG1, AC245100.1, TET2, CEACAM1, DPYD, FCGR2C, FCRLA, LRRN1, UGT8, LYST,
CHRAC1, VAMP2, RIGI, BMF, TRAF3IP3, LCLAT1, TAP1, IFIT2, TET3, RAPH1, SLC2A3, CTSS, DYRK1B, CREB3L3, HSPA6, KATNIP, NRBP1, SLFN5, STK40, RASGEF1B, TP53INP1, XRN1, DOCK2, LPP, CLIC5

Down-regulated or lower (250):
AMPD1 PSMD5 TMEM64 SETD7 SLC19A2 NALF2 AL022067.1 RASL10B ATP1A3 CDKN3 MRTO4 ABCA1 EXOSC4 GNPTAB CEP20 RHEB SLC39A14 SLC6A15 SLC39A10 MET FERMT1 ATP5PB BAG1 UCHL3 IGF2BP3
XPO6 APEH TENT4B SCD SHISA5 EPB41L4B RECK CDK4 GPD1L TXNL1 PRDX6 RUVBL1 JPT2 MAPKAP1 LONRF3 GEMIN5 ST8SIA2 NOP16 PITPNC1 SLC29A1 ADAM23 SDAD1 PDSS2 TBKBP1 DBN1
RABGGTB TBC1D4 TCP1 ATG5 PRDX1 RP5-862P8.2 MYCBP ST6GALNAC4 COLGALT1 ADGRA3 HK2 SRPK1 DEPTOR UNC13C LPCAT1 NSMCE2 CSE1L KCTD12 PVR FGFRL1 CHST11 HS2ST1 LEFTY2 RPL22L1 LMNB1
CASP7 SLC1A3 GOLIM4 TMTC4 TNFSF8 HOMER2 NCALD RBPJ TRIB1 EIF5A TMEM200A DUSP12 GOLM2 JPT1 SEPTIN11 NUP50 SLC16A7 FAM216A LYAR SLC38A5 ICAM1 TSPAN12 NOP58 SSR3 VAMP7
GABRB2 VPS35L PRPS2 LARGE2 MBNL3 ADAM15 MARCKSL1 DSEL ATG4A SLC16A1 PDE3B POLR1G TRAK2 WDR3 NPM1 SSR1 COL18A1 EYA3 AK2 WWC1 LRRC58 PCCB SEL1L3 CDK14 NGRN
KARS1 CR2 SSU72 NDUFAF2 RELN DKC1 TIMP2 SFXN1 MAB21L4 SLC43A1 STK39 NOL10 ZDHHC7 POLR3G GDE1 ATP11C SLC25A43 HSBP1 SBDSP1 EEF1A2 SLC38A1 SSR2 MOCS2 SLC4A7 MIX23
LDHB RGS16 GPATCH4 STS RAB1A CTNNA2 CYB5A RABEP1 HMGA1 MAN2A1 SCARB1 RCN1 ME2 MYC E2F3 TLR7 GPBP1L1 HMMR INO80B-WBP1 SERBP1 SAMD9 CRIM1 MYLK GNL3 DDN
VPS4B BCL11A PEBP1 QDPR TRNP1 PA2G4 PM20D2 FKBP4 PDLIM3 PPT1 AATF KLHL8 LRRC75A ABCC4 SLC44A1 GCSH GRPEL2 EIF4E SLC25A13 KCTD15 TMED8 SIX4 NOLC1 ZNF215 CABLES1
ALDOA RTN4 ST6GAL1 RRP1B MAN2A2 SPR MTUS1 SEH1L RO60 RRBP1 GNPAT CCT5 NAA50 STEAP1 SLC39A8 ACACA MYBBP1A DENND10 TUBA4A AL513122.2 SSB TFRC SNRPA1 EPOP MRPS34
HEXB GRB10 C8orf33 GRB14 NDRG4 DTD1 LITAF SORD CERS6 NIPA2 ARL2-SNX15 ADAM10 PUS7 LDHA PNP FAM168B SERP1 DLAT SVIP MAK16 SLC43A3 RRAS2 SLC25A10 SLCO4A1 KPNA1

Study: GSE149031
